Flubendazole
Homo sapiens, Enrichr library LINCS L1000 Chem Pert Consensus Sigs

Set type: genes differentially expressed after treatment with a drug or compound
Resource: https://maayanlab.cloud/sigcom-lincs/#/Download

Up-regulated or higher (246):
SH3GL2, CCN1, RELB, MYBL1, ACTN1, KIF14, AURKA, SYNM, FGF2, CHST2, KRT7, TRIM29, EMP3, PTP4A1, CDKN1A, CCL2, FGF13, NACC2, TP53BP2, LITAF, PDE4D, GADD45A, S100A12, KIF5B, SLC39A8,
CAV2, PDE4B, SMS, CDA, DLC1, UBE2S, PYGB, KANK1, TPM4, CXCL12, SALL1, GDF15, DSG3, SEC62, CA2, CXCL14, GATAD2A, PSAT1, SERPINB5, KRT6B, VCL, INPP1, TSPO, KRT5, CRYAB,
RBMS1, ANXA3, RCAN1, SGK1, HIGD1A, JMJD6, PLIN3, RAB32, DLGAP4, MT1F, SDC4, CAV1, APBA2, DDX21, RAPGEF2, WWC1, MT2A, PPM1B, GABRP, MT1HL1, SPAG5, KRT81, TENT5A, LRRC59, SLC7A5,
KIF2C, BMP2, BDNF, SEC14L1, PLAUR, SPRY2, ADCY9, DNAJC6, CXCL9, CLTB, ALCAM, TPM1, TMEM158, BASP1, PPP2CB, EREG, GABARAPL1, CIT, DKK1, CAPN2, CAP1, CLIP1, AREG, KIF23, IL7R,
RAB3B, RTN4, PXDC1, F3, MS4A3, FHL1, MT1G, PALLD, DENND5A, YTHDF1, MT1X, DSP, SHCBP1, CRISPLD2, LOXL2, GSDME, HEY1, GNA11, CSGALNACT1, GFOD1, FLNA, HERPUD1, KRT17, TMEM268, SFRP1,
VAMP8, DIO2, MFAP3L, UBQLN2, TGFA, AQP3, HMG20B, MFSD12, PERP, ARHGEF18, ID1, TGM2, GLIPR1, FOXF2, LIMCH1, ALDH1A3, SFN, LGALS1, ZNF512B, STOM, CSGALNACT2, IL11, ACTN4, COTL1, PRR16,
S100P, MICAL2, NAV2, POSTN, LRRFIP1, IER5, S100A7, CTSB, MICALL1, P3H2, DENND1A, IFRD2, NTRK2, MT1E, PLK1, CALML5, TARP, TGFBI, KRT15, TIPARP, CD38, MSN, SLC9D1, CORO1C, SOWAHC,
FERMT2, MT1M, SPOCK1, SLCO2A1, MGLL, KCTD9, NR3C1, SPDL1, MT1H, PHLDA1, FSTL1, LEFTY1, CXCL2, DDX10, LAMC2, PTTG1IP, BICD2, SAT1, RND3, FXYD5, NEBL, ZYX, ANXA1, NNMT, IRAK1,
ACSL1, ATF3, ZNF281, CSRP2, SATB2, FOSL1, TUBB2A, NPTX2, PCDH9, ANPEP, CTSZ, KCNJ16, LAMP1, CHST3, PI3, RAB4A, KIF20A, TNC, BIK, KRT14, KRT6A, SLC39A14, CNN3, PLAC8, RBM34,
GPRC5A, NANS, OXTR, SLC7A1, S100A2, SOX9, KCMF1, MAGEA6, SRC, HSPB8, RCN1, KYNU, GTSE1, IFRD1, SDC2, ENTPD4, ADM, APOBEC3B, AXL, KRT16, SERPINB2

Down-regulated or lower (245):
ACKR3, ACSS3, ADGRG2, ADH1B, AEBP1, AGR2, AHCY, AKR1C1, AKR1C2, AKR1C3, AKR7A2, AKR7A3, ALDH1A1, ALDH3A1, AMACR, ANGPT2, ANXA9, APOBEC3G, ARMCX2, ASPN, ASS1, ATP5MC2, ATP5ME, B4GAT1, BAD,
BBX, BCL11B, BDH1, BEX3, BHLHE41, BICD1, BNC2, C1QTNF3, C3, CA12, CA9, CCDC85B, CD1E, CD200, CD99, CDK1, CDK4, CFB, CFH, CFI, CHCHD7, CHEK2, CILP, CLEC11A, COA4,
COL14A1, COL3A1, COMP, CORO1A, COX7A1, COXFA4L2, CRIP1, CSAD, CTSK, CYB5A, CYP4B1, CYP4F3, DACT1, DCN, DCPH1, DDX3Y, DEPP1, DGLUCY, DTL, DUT, EAPP, ECM2, EGFL6, EIF1AY, EML3,
EMX2, ENO2, ENPP1, ESR1, F13A1, FAM117A, FAM162A, FAP, FAR2, FBXO21, FCGBP, FCGRT, FIS1, FMOD, FUT8, GAS1, GAS7, GATA3, GCA, GINS1, GPX2, GSTA1, GSTA4, GULP1, HADH,
HAUS4, HBB, HILPDA, HMGB2, HNRNPA1, HSPA6, HTR2B, IDH1, IFIT1, IGFBP2, IMPDH2, JAM2, JAM3, KCTD12, KDM5D, KIAA0753, KRT19, LACTB2, LAMP5, LEF1, LETMD1, LGALS3BP, LGALS4, LPCAT1, LRRC15,
LRRC17, LSP1, LTBP3, LXN, LYZ, MAGED1, MCM2, MCM3, MCM6, MDK, MECOM, MEIS1, MGP, MINDY1, MORC4, MRPL17, MSH6, MTHFD1, MX2, MXRA5, MYB, MYH10, MYO5C, MYRF, MZT2A,
NDUFB3, NID2, NIT2, NOP53, NPIPB3, NRCAM, NREP, NUDCD3, NUP210, NYNRIN, OBSL1, OXA1L, PAAF1, PAN2, PCLAF, PCNA, PDCD6, PDGFRL, PECR, PEG3, PFKM, PHKA2, PIK3C2B, PINLYP, PLCXD1,
PPA2, PSMA3, PYCARD, RAMP1, RAPGEF5, RARRES2, RASGRP1, RBP1, REC8, RESF1, RNASE1, RNF144A, RNF43, RPS25, RPS4Y1, SCML1, SELENBP1, SELENOP, SFRP4, SKP2, SLC25A6, SMAD1, SPON1, SPON2, SPRY1,
SREBF1, SST, ST6GALNAC2, STAU2, STEAP1, STON1, SULT1A1, SUPT16H, SYT1, TENM4, TESC, TGFBR2, THAP12, THBS2, THBS3, THYN1, TM7SF2, TMEM106C, TMEM126B, TMEM134, TMEM135, TMEM97, TNFSF4, TOMM70, TOP2A,
TP53, TRMT112, TSPAN13, TSPAN8, TST, TYMS, UBE2C, UCHL1, UCP2, UNG, USP9Y, VCAM1, WFDC2, WT1, ZBTB20, ZFPM2, ZNF43, ZNF721, ZSCAN18, ZWINT
